CRCGN010_HEPG2_24H:L19
Homo sapiens, Harmonizome dataset Carcinogenome Chemical Perturbation Carcinogenicity Signatures

sulfuric acid compound with 2-methyl-1,4-benzenediamine (1:1) 20.89 um perturbation at 24 h in HEPG2 (Carcinogenome)

Set type: small molecule perturbation
Association: gene-small molecule perturbation associations by differential expression of gene following small molecule perturbation
Measurement: gene expression by L1000 assay

Increased expression (217):
TXNRD1, INPP1, SQOR, RAP1GAP, KIFBP, ABHD4, MVP, STX1A, FOSL1, VAT1, CIAO3, TIMP2, E2F2, NANOS3, DYNLT3, TIPARP, ZFP36, SQSTM1, PPARG, ALAS1, PFKL, NUDT9, ASCC3, CNPY3, GNAI1,
NR1H2, PCK2, ARHGEF2, FAH, POLD4, MTHFD2, PRKCD, RALB, SRC, EVL, UBQLN2, MYC, TRIB3, HMOX1, PNKP, SMAD3, CSK, INPP4B, IER3, NOTCH1, PRR15L, AARS1, LCN2, EPHA3, BZW2,
MTERF3, UGDH, GSTZ1, EPHB2, SARS1, P4HTM, DDIT4, CXCL2, GRB10, EIF4EBP1, GPC1, TERF2IP, GATA2, SNAP25, MAP7D1, ADO, HERC6, ANO1, AXIN1, IL4R, TRIB1, REPS2, MYLK, AP1B1, PSD3,
ABL1, IGFBP3, CLPX, ABCB6, LPGAT1, IGF2BP2, KLHL21, ADRB2, CBR3, LSR, MAP7, KEAP1, OGDH, TRPC4AP, RCBTB1, SFXN3, CAB39, ACOT9, YARS1, SFTPB, XPC, NALF1, MAPKAPK2, IFT57, HLA-DMA,
PLXNB3, NFASC, CYP4F11, RNF220, PLEKHM2, GATA3, CCL2, GFOD1, ALDH1A3, PRKCQ, PROCR, MBNL2, DUSP6, ANKRD11, HABP4, ZBTB20, LGSN, EDC3, NPC1, GARS1, GTF3C1, CGRRF1, THSD7A, BAD, CASC3,
ATP6V1H, ITGA5, SOX4, LRP1B, NPDC1, AP3B2, BMPR1B, PCDHB11, PHKA1, ATF3, RIOX2, PARP6, RUNDC3A, SLC75A1, ABCC1, ULK1, HGS, MMRN2, ELMO2, RAB11FIP2, MAP1B, PTPRM, RASAL2, PLEC, SLC7A11,
LRRC32, OLFM4, TMEM50A, AVEN, CLIP4, APLP1, ITGAV, JADE2, NSG2, EIF2B2, MEAF6, MAN2C1, HMGCL, DYNC1I2, E4F1, IARS1, CTC1, ASNS, GTPBP2, PRRG1, UBA1, OSGIN2, PLK3, PLCL1, IL1RAPL1,
HSD3B2, USH1C, DIPK1A, FBXO2, SLC35F6, YJU2B, MCPH1, DMTF1, ADARB2, PYGB, COL4A4, PEX11A, TCFL5, ZBTB17, NOVA1, MAP1S, ANO10, PWP2, POLR2M, CALCOCO2, NR0B1, SYTL2, SH3TC1, ZMYM2, RGS11,
RAB23, NSMAF, MMAB, LARP6, CTNNAL1, CDC25B, PCDHB16, DYNC1H1, STAP2, TRABD, PPIE, WBP4, TAOK3, DCTN1, ERG, TBC1D19, CUEDC1

Decreased expression (218):
PLEKHJ1, PSRC1, B4GAT1, ISOC1, FGFR4, CDC20, MELK, RFC2, ALDOC, PEG10, KDM3A, ITFG1, TCTN1, MYBL2, AURKB, C5, CEBPA, HMGCR, USP6NL, BIRC5, HMGCS1, POLE2, TOP2A, SLC35F2, FDFT1,
TMEM109, PGAM4, SOAT2, PGM1, TMEM97, NUP85, PECR, CCNA2, POLR1A, CCNB2, SLC5A6, P4HA2, RBM15B, BNIP3, HSPB1, BNIP3L, YKT6, EPB41L2, PCNA, GOLT1B, CDK1, PCBD1, IARS2, TM9SF3, AURKA,
ECH1, NT5DC2, ST6GALNAC2, HMGA2, DCK, ZNF274, UBE2C, TSPAN4, PLK1, HAT1, FANCG, PPP2R3C, SUV39H1, STMN1, KIF14, CCNB1, TRIP13, EIF5, MLEC, AKR7A2, MYL9, AMDHD2, MSH6, CD320, CENPX,
LRIG1, CHEK2, OIP5, TARBP1, CDC6, PCCB, CYP51A1, HADH, LBR, KHK, FEN1, HACD3, ASPM, KDELR2, PSME2, NCAPD2, MSMO1, FBXO5, KIF11, RPIA, MAD2L1, CPSF4, PIMREG, ITGAE, VAV3,
ASF1B, TBC1D10C, RAD51AP1, DONSON, BUB1B, CENPA, DBF4, TK1, MCM10, PXMP2, MCUB, NUDT1, P4HA1, IFITM2, MSH2, ORC6, DENND2D, SMC4, GMNN, POP5, TLR4, TMEM41B, DRC9, VKORC1, IDI1,
HNRNPA2B1, DNAJA1, KIF15, PIPOX, PSMG1, EIF4A3, ECT2, DFFB, ELP5, PLK2, CDC25A, GEMIN6, PSME1, DENND2B, TMX1, NDUFS3, SLC7A5, TEDC2, S100A4, ERBB2, KIF4A, GPR18, GATA4, PIGF, DERA,
OXA1L, GTF2A1, TFRC, TSPAN31, TERT, PSMC3IP, SAA4, SLC30A10, GINS2, MIS18A, HSPA14, STIL, CYB5R1, LDHC, ALG6, RFC5, ERCC6L, PTGES3, NIPSNAP1, DLGAP5, CHRNB1, ENOPH1, SPC25, CDKN3, TENT5C,
FBXO11, M6PR, TFDP1, SQLE, GTF2A2, SESN1, NEMP1, NUCB2, TIMM10B, DSCC1, RASSF7, MRPS7, CKS1B, AQP5, LOC124907782, FNDC11, PAFAH1B3, PPFIA4, RNF123, KLHDC2, PPP1CC, GTPBP3, YME1L1, PDIA4, HS2ST1,
TSNAXIP1, TMEM248, RBM38, EMC6, PARP1, DNMT1, RACGAP1, POLR1G, SGCE, TMEM106C, TTC38, MYL4, TMED2, SRSF9, NSMCE4A, THOP1, TGIF2, CASP3
